Gwas shared overlaps grasp eicher, PMC6335058 (Table1)
Homo sapiens, Enrichr library Table Mining of CRISPR Studies

Study: PMC6335058
Set type: hits from tables of published CRISPR screens

Genes (10):
- AKAP13 (A-kinase anchoring protein 13)
- COG6 (component of oligomeric golgi complex 6)
- FGFR3 (fibroblast growth factor receptor 3)
- IL6R (interleukin 6 receptor)
- JAK2 (Janus kinase 2)
- MYL2 (myosin light chain 2)
- PHLDB1 (pleckstrin homology like domain family B member 1)
- PLEK (pleckstrin)
- RNASET2 (ribonuclease T2)
- ZFP36L1 (ZFP36 like 1 zinc finger CCCH-type)
